SLC25A19
Homo sapiens, CM4AI KOLF21J CRISPRi Gene Perturbation Atlas, Harmonizome

Up-regulated genes (242):
CAMK2B, WFDC10A, TFAP2A, PADI4, IFIT2, PABPC1L2A, HOXD13, DNAJC5G, ST6GAL1, ERF, NKAIN1, FBLN7, FERMT3, PNPLA5, CASS4, TTC36, CYP2F1, ZYG11A, SLC6A1, LGALS2, RAB7B, IDUA, GSTT2B, MYMK, CRYBA1,
TGM6, EGR3, VWA7, CLIC5, WDR46, ETV3L, EMX2, RGPD4, MUC20, LMF2, UPK2, KCNV1, LRRC36, P2RY13, METTL27, CYGB, LYVE1, TOPAZ1, LOXL4, KCNG2, MBTD1, GTF2IRD1, ZNF831, C11orf87, SLC44A4,
CFAP99, RHCG, EPPIN, ANKS4B, TSTD2, PLAAT4, DAB2, ADRA2A, NR2C2, ZG16B, IL3RA, HTD2, ATOH7, CCDC83, REEP1, ACTB, EIF2S3B, STEAP4, FAM174A, LRP6, RNPS1, IL5RA, FGF22, TCP11, LPO,
LMAN1, PLVAP, KRCC1, MR1, TEKT1, LCN15, CBX1, FAM177B, IRF8, THAP6, F2, SPNS3, APOL6, ERVW-1, PMPCB, ERAP2, KIF13B, CDS1, UQCC1, MUSK, CSNK2A3, CATSPER3, NEDD8, MAG, GOLGA6D,
SFTPB, PROB1, LORICRIN, AMY1A, SLC3A1, SLC4A1, SLC2A5, AQP7, GP1BA, HYAL4, PCDHGA7, PLAC8, HLA-DRB1, SSTR5, GPR22, IGFLR1, SEC31A, CCDC190, CCNI2, OR6B1, KCNA7, DNAH8, OR51A4, BRD3, ZNF543,
UCP1, ENTPD8, CDH19, PTBP3, PAPPA, ZNF703, PLA2G5, MTNR1B, UCP2, HSD17B10, ADAM8, KRTAP5-2, HNF1A, HEPACAM, OR14A2, SLC6A8, MAGEC3, H4C14, SLC25A24, LY6H, WDR97, CFAP45, TREH, WDR33, ASNSD1,
RTP1, KLC4, NPTXR, TBATA, ERCC8, EOLA2, GCC2, ATP13A5, PLET1, KCNJ1, PCDHGB4, MEOX1, ALPG, DAND5, GJD3, PKHD1L1, OR51M1, KLK6, HLA-DOA, C20orf202, SQOR, ZIC4, DLX4, PRRT1B, SBSN,
RAB26, MORN5, PIANP, TUNAR, GDF6, POFUT2, CWC27, BBS5, SCN2B, ZFP90, CD19, OPA3, OR52E6, C9orf43, ULK3, OR56A4, CFHR3, S100Z, HAL, BFSP2, STXBP1, GRM6, MUC22, LBHD1, KLHDC1,
POTEF, HRCT1, SHISA3, MMP10, OR1C1, SYT2, NR2F2, RS1, UBXN10, AGAP2, MORF4L1, CFAP74, LIG3, TUBB1, CTXND1, OR7D2, SH3RF3, LOC107986837, PARP12, CSF3R, ESPN, FOXR1, ARMC12, NAA10, MYBPC1,
TMEM204, CCDC170, EID1, CABCOCO1, SSX2IP, IL9R, LGALS4, HKDC1, CLEC20A, HK2, UCP3, PTH1R, LOC124902436, GYPB, LGR6, ERICH4, GJA5
